Organism: Mus musculus (genes given as human orthologs)
Source: Harmonizome dataset RummaGEO Gene Perturbation Signatures
Set type: gene perturbation
Association: gene-gene perturbation associations by differential expression of genes across RNA-seq samples from NCBI GEO
Measurement: gene expression by RNA-seq

Increased expression (931):
ABHD11, ABL2, ABTB3, ACACA, ACIN1, ACSBG1, ADAM8, ADAMTSL4, ADAMTSL4-AS2, ADAT1, ADCY7, ADGRA3, ADGRG6, ADPRH, ADRB1, AFAP1L1, AGO1, AHCTF1, AHNAK, AHSA1, AJUBA, AKT1, ALKAL2, ALMS1, ALYREF,
ANGEL1, ANGPTL2, ANK2, ANKRD29, ANKRD52, ANKRD9, ANO4, AP1M1, AP1S1, AP2B1, APBB1, APC, APRT, AQP5, AQP9, AQR, ARHGAP11A, ARHGAP19, ARHGAP31, ARHGDIA, ARHGEF18, ARHGEF28, ARHGEF7, ARL4A, ARL4C,
ARL6, ARMC2, ARMC6, ARSI, ASAP2, ASF1B, ASH2L, ASPA, ASPM, ASPNAT, ASPSCR1, ATF7IP, ATG2B, ATOX1, ATP23, ATP5F1B, ATP5PD, ATP6V1D, ATXN7L3, ATXN7L3B, AUNIP, AVEN, B3GALNT2, B4GALNT4, B4GALT4,
B4GALT6, BAG4, BAZ1A, BAZ1B, BCAR1, BCL7B, BDKRB2, BDP1, BEND3, BICD2, BIRC5, BLNK, BLOC1S1, BMP1, BMP7, BMS1, BNC1, BOK, BPGM, BPIFC, BPTF, BRAT1, BRCA1, BRD3, BRF2,
BRINP3, BRIP1, BRWD3, BUD23, C7orf57, CA5B, CACHD1, CACTIN, CAD, CAGE1, CAMSAP3, CAND1, CAPN1, CASC3, CASKIN2, CASP2, CAST, CASTOR2, CAVIN1, CAVIN2, CBX2, CCAR1, CCDC196, CCDC32, CCDC57,
CCDC88A, CCDC88C, CCER1, CCNB1, CCNF, CCNK, CD109, CDC14B, CDC23, CDC25B, CDC42BPB, CDC42BPG, CDC50B, CDC6, CDCA5, CDCA8, CDH15, CDH2, CDH3, CDK12, CDK2, CDK2AP2, CDKN2C, CENPB, CENPF,
CEP128, CEP170, CEP170B, CEP192, CEP85, CETN3, CFAP206, CFL1, CHAMP1, CHL1, CHML, CHST3, CHSY3, CKAP2, CKAP5, CKS2, CLASP1, CLOCK, CLSPN, CLSTN1, CLTB, CNDP2, CNOT12, CNOT2, CNP,
CNST, CNTFR, COG1, COL17A1, COL18A1, COL8A1, COMMD1, COMMD9, COPG2, COPRS, CPEB2, CPSF7, CRABP2, CRIP1, CRIP2, CS, CSNK1D, CSTF2, CTDP1, CTDSP1, CTNNAL1, CTXN1, CYB561, CYB5A, CYCS,
CYP19A1, CYP4B1, CYYR1, DCAF4, DCTN1, DCTN2, DCUN1D2, DDHD2, DDX19B, DDX39A, DDX46, DEK, DENND5B, DEPDC7, DEPP1, DERL3, DGKA, DHX37, DHX8, DHX9, DICER1, DIDO1, DIS3L2, DLL1, DMAC1,
DMKN, DMXL1, DMXL2, DNA2, DNAI4, DNAJB1, DNAJC14, DOK5, DOT1L, DPP3, DRAM1, DRC4, DRC9, DSG3, DSPP, DST, DTWD2, DUOX1, DUOX2, DUOXA1, DUS1L, DUSP11, DUSP14, DUSP18, DUSP9,
DYNLT2, E2F7, EDA, EFCAB7, EFNA2, EFNB2, EFTUD2, EHD1, EHMT1, EIF2B2, EIF2S1, EIF4EBP2, EIF4G1, EIPR1, ELAVL2, EMC4, EMC8, EML1, ENO4, ENTPD5, EOGT, EOMES, EPB41, EPHB4, EPHX1,
ERBB2, ERH, ERLIN2, ESYT1, ETV1, ETV4, EVPL, EXOC3L4, EXOSC10, FAABTP, FAF2, FAM149A, FAM171A1, FAM222B, FANCM, FASN, FAT1, FBF1, FBXO33, FBXO45, FERMT1, FGD6, FGFBP1, FGFR1OP2, FIS1,
FKTN, FLII, FLNA, FLRT2, FMN1, FNTA, FNTB, FOXJ1, FOXN1, FOXO6, FPGS, FRMD6, FRS2, FSCN1, FSD1L, FST, FUBP1, FUT9, GABPB2, GALNT18, GALNT4, GAN, GANAB, GAS2L1, GAS2L3,
GATM, GBF1, GINS4, GJD3, GLI3, GLRX5, GLYR1, GNA15, GNAO1, GNAZ, GNB4, GNPTAB, GOLGA1, GOLGA7, GPAT4, GPATCH3, GPR137B, GPR161, GPR63, GRHL3, GRK6, GTF2I, GTF3C5, HBS1L, HDAC1,
HEATR1, HECTD1, HELB, HIRA, HMGB2, HNRNPA2B1, HNRNPM, HNRNPUL2, HOMER3, HOXB13, HR, HSPA14, HSPA1A, HSPA4L, HSPB1, HUWE1, IDH1, IDS, IFT122, IFT56, IGFBP7, IL17RE, IL18R1, IL6ST, IMP4,
IMPDH1, INA, INCENP, INF2, ING5, INPP4B, INTS1, INTS3, IPO13, IQCE, IRF6, IRS1, ITGB4, ITPK1, IVL, IWS1, JADE3, JAG1, JAG2, JARID2, JMJD6, JMY, JPT1, JUP, KALRN,
KAT14, KATNBL1, KBTBD8, KCNH3, KCNK2, KCTD1, KDM1B, KDM5C, KHDC3L, KIAA0408, KIAA0586, KIAA1549, KIF11, KIF13A, KIF18B, KIF1C, KIF20A, KIF26A, KIF26B, KIF27, KIF2C, KIF4A, KIF9, KIFBP, KLF2,
KLRG2, KNL1, KREMEN1, KRR1, KRT14, KRT16, KRT5, KRT6A, L1CAM, L2HGDH, LAD1, LALBA, LAMA3, LAMC2, LASP1, LDAH, LDLRAP1, LFNG, LGALS1, LGALS7, LHX2, LIAT1, LIMA1, LIMK1, LIMK2,
LLPH, LMNA, LMNB1, LMO7, LPAR2, LPCAT4, LRFN4, LRRK1, LRWD1, LSS, LTA4H, MACROH2A1, MACROH2A2, MAD1L1, MADD, MAGEE1, MAK, MAK16, MAN1B1, MAP3K2, MAP3K6, MAP4K4, MAP6, MAPK4, MAPRE2,
MAPT, MARK1, MAST2, MAST4, MCM3AP, MCM9, MDH2, MDM2, MED1, MED10, MED16, MED23, MED24, MEGF9, MEIS2, MELK, MEPCE, METTL1, MFN2, MGAM, MIEN1, MIER3, MIF4GD, MINK1, MISP3,
MLF1, MLLT6, MMACHC, MMP25, MNS1, MON2, MOXD1, MPDZ, MPRIP, MROH2A, MRPL42, MRPS2, MRS2, MRTO4, MSL1, MSL3, MTA2, MTCL3, MTHFD1, MTMR4, MTNAP1, MTR, MYG1, MYH10, MYL6,
MYO5A, MYOF, NAA35, NAA40, NAGPA, NAP1L1, NASP, NAV3, NCAPH, NCDN, NCLN, NCOA5, NCS1, NDE1, NDUFA2, NDUFAF4, NECTIN3, NEMP1, NETO2, NF2, NFYC, NHERF1, NIPAL4, NKD2, NME5,
NNT, NOL10, NOL6, NOL8, NOP10, NOP16, NOPCHAP1, NOTUM, NPTXR, NR2F1, NSD1, NT5C, NT5C3B, NUF2, NUP107, NUP153, NUP188, NUP210, NUP214, NUP35, NUP85, NXT2, OBI1, OCEL1, OGA,
OPA1, OSBPL11, OSCP1, OTUD3, OXSR1, PA2G4, PABPC4, PADI2, PADI3, PAK3, PAK6, PANK1, PANX1, PARD6G, PARK7, PARP1, PBDC1, PC, PCBP3, PCDH7, PCDHGC3, PCNT, PCNX4, PCYOX1L, PDCD11,
PDCL, PDE1C, PDLIM1, PDZD4, PERP, PEX12, PFAS, PGAP4, PGM2L1, PHACTR4, PHLDA3, PHOSPHO1, PIF1, PIGH, PIP4K2A, PIP4K2C, PITRM1, PKP1, PKP3, PLCB3, PLCH2, PLEK2, PLEKHG3, PLEKHH1, PLEKHO1,
PLPBP, PMAIP1, PMM2, PNKD, PNN, PNPLA6, POC5, POLD2, POLR1B, POLR2D, POLR2J, POLR3B, POLR3G, POLRMT, POM121C, POMGNT1, POMK, POR, POU2AF1, PPIA, PPL, PPP1R10, PPP1R12A, PPP1R14B, PPP1R14C,
PPP2R5C, PPP2R5E, PPP4R3A, PPRC1, PRELID1, PREP, PRIM1, PRKAG2, PRKAR2B, PRKDC, PRORP, PRPSAP1, PRR11, PSAPL1, PSD, PSMD3, PTP4A3, PTPN3, PTPRF, PTPRZ1, PTTG1, PUM1, PURB, PUS7L, PYGO2,
QNG1, RAB23, RAB5B, RAC3, RAD50, RALGAPA1, RANBP1, RAPGEF6, RASA4, RASSF3, RBBP8, RBFA, RBL1, RBM14, RBM15B, RBM19, RBM22, RBM28, RC3H2, RCC2, RECQL, REEP3, REXO2, RFC2, RFLNB,
RFNG, RGP1, RGS12, RGS16, RIN1, RIOX2, RND2, RNF126, RNF41, RNF44, ROBO1, RPA1, RPL36A, RPL41, RPS26, RPS29, RPS6KA4, RRP12, RTF1, RTTN, RUNDC3A, RUNX1, S100A11, S100A14, S100A3,
S100A4, S100A6, SACK1B, SAMD1, SAP130, SART1, SAXO6, SCIN, SCMH1, SCML2, SCRN1, SDC1, SEC14L1, SEC61B, SEPTIN9, SERPINB10, SERPINB2, SERPINB5, SF1, SF3A1, SF3B5, SFPQ, SFSWAP, SGK1, SH2B2,
SH3BGRL3, SHCBP1, SHKBP1, SIKE1, SIVA1, SKA1, SLC25A19, SLC25A3, SLC25A39, SLC26A2, SLC27A3, SLC35D1, SLC35G1, SLC38A10, SLC38A12, SLC38A6, SLC39A3, SLC4A11, SLC52A3, SLC6A4, SLC6A8, SLC7A6, SLC9D1, SLCO4A1, SMAD5,
SMARCAD1, SMARCC2, SMARCE1, SMC1A, SMPD4, SNAI2, SNAPC2, SNF8, SNRNP200, SNRPD1, SNRPF, SNX15, SOX12, SOX13, SPAG5, SPAG6, SPATS2L, SPEF1, SPHK1, SPINK5, SPMIP3, SPRR1B, SPTBN1, SRBD1, SRD5A1,
SRSF6, SSH2, STAG3, STOM, STON2, STX2, SUMO2, SYK, SYNJ1, SYNRG, SYT5, TACC2, TACC3, TADA3, TAGLN2, TBC1D9, TBCD, TBL2, TBX2, TCERG1, TCF7L2, TCOF1, TECPR2, TEDC1, TEN1,
TET3, TFAP2A, TFAP2B, TFB2M, TFDP1, TGFBI, TIAM1, TIMM44, TK1, TLCD3A, TLE5, TLX3, TMEFF1, TMEM102, TMEM107, TMEM109, TMEM132A, TMEM41A, TMEM45A, TMEM64, TMEM94, TMOD2, TMPO, TMSB10, TMSB4X,
TMTC3, TNK2, TNRC18, TNRC6C, TNS4, TOP2A, TP53, TP53I11, TP63, TPGS2, TPM2, TPR, TPX2, TRAF3, TRAK2, TRAPPC5, TRIM24, TRIP11, TRIP6, TRRAP, TSEN54, TSFM, TTLL4, TUBA1A, TUBB3,
TUBB4B, TUBB6, TUBG1, TUBGCP3, TUT1, TXLNA, TXNDC11, TXNRD2, TXNRD3, UBAP2, UBE2O, UBE4B, UBN1, UBQLN2, UBTF, UFSP1, UNC5C, UPF1, UPF3A, UPF3B, URB1, USP24, USP34, VAV2, VIM,
VKORC1L1, VMA12, VPS50, VSNL1, WDR35, WDR47, WDR83OS, WIPF2, WNT10A, WNT4, WRAP53, WRNIP1, XPOT, YEATS2, YTHDC2, ZCCHC14, ZCCHC3, ZCCHC9, ZDHHC23, ZFYVE26, ZMIZ2, ZMYND11, ZNF236, ZNF263, ZNF282,
ZNF436, ZNF518B, ZNF521, ZNF597, ZNHIT1, ZYX

Gene set: GSE153189_1_v_3_stat1_mouse
mt4788 repeat tumor cell line derived mmtv/mt mammary stat1 wt 1ng/ml ifng vs mt864 stat1ko repeat tumor cell line derived mmtv/mt mammary stat1 ko 1ng/ml ifng (RummaGEO, )
Study: GSE153189
Link: https://rummageo.com/term-search?q=GSE153189
